Organism: Homo sapiens
Source: Enrichr library LINCS L1000 Chem Pert
Set type: genes differentially expressed after treatment with a drug or compound
Resource: https://clue.io/

Up-regulated or higher (46):
CYLD ALG6 RPL39L TMED10 MAPK13 IDH2 NPEPL1 MYO9B GP9 NRP1 RPA1 CLEC16A NXT1 PKLR ATP6V0E1 REEP4 CAP2 ITCH PRCP H2BC8 DYRK1B ITGB5 RGS5 CD40 IDS
RPL18 IFT122 C11orf71 SIKE1 PLXNA1 PPP6R1 IDH1 CRK HUS1 SLC3A2 ZNF132 CRISP3 RREB1 CEP85 SLC22A1 ICAM3 IFT74 CHD8 CPNE3 EDA2R PPP1R17

Down-regulated or lower (23):
- AMIGO2 (adhesion molecule with Ig like domain 2)
- ANKRA2 (ankyrin repeat family A member 2)
- ATF4 (activating transcription factor 4)
- ATP9A (ATPase phospholipid transporting 9A)
- BAZ2A (bromodomain adjacent to zinc finger domain 2A)
- BLVRA (biliverdin reductase A)
- BMP3 (bone morphogenetic protein 3)
- C2CD2 (C2 calcium dependent domain containing 2)
- CD8B (CD8 subunit beta)
- DHRS2 (dehydrogenase/reductase 2)
- DLEC1 (DLEC1 cilia and flagella associated protein)
- G3BP1 (G3BP stress granule assembly factor 1)
- GJB3 (gap junction protein beta 3)
- GPD2 (glycerol-3-phosphate dehydrogenase 2)
- HBB (hemoglobin subunit beta)
- HNRNPL (heterogeneous nuclear ribonucleoprotein L)
- KRIT1 (KRIT1 ankyrin repeat containing)
- NDUFA13 (NADH:ubiquinone oxidoreductase subunit A13)
- NRF1 (nuclear respiratory factor 1)
- ZNF783 (zinc finger protein 783)
- ZNF79 (zinc finger protein 79)
- ZNHIT2 (zinc finger HIT-type containing 2)
- ZNHIT6 (zinc finger HIT-type containing 6)

Gene set: CPC014 ASC 24H-s1003-10.0
